# BRD-K33379087_tivantinib_MCF7_24_h_1.11_um

Organism: Homo sapiens
Source: Harmonizome dataset LINCS L1000 CMAP Signatures of Differentially Expressed Genes for Small Molecules
Set type: small molecule perturbation
Association: gene-small molecule associations by differential expression of gene following small molecule perturbation
Measurement: gene expression by L1000 assay

Increased expression (110):
KIF20A, ZDHHC11, MAOB, BIK, HSPA5, SCYL3, PCSK6, RARRES1, CCL5, TSPAN8, H2BC5, CXCL8, CNR1, PIEZO1, PRR7, TUBB2B, H2BC12L, H2BC6, NCF1C, H2BC7, CRIM1, TGFBI, ZNF91, NELL2, CAPN2,
NPTX2, GPM6A, AURKA, FGF13, SNRPF, SAP18, CHI3L1, CRYBG1, UBE2S, PSMD9, FSTL1, BAG2, PDIA3, IGHM, SACM1L, S100A9, FGF9, AKAP8L, TUBB2A, SLPI, CCN2, TMEM158, MT1H, ALAS2, IL7R,
FOSL1, CSRP2, OBSL1, CLEC11A, 1060P11.3, CCND2, ZIC1, TCL1A, TIMP1, LGALS4, ASS1, CCN1, H3-3B, LCN2, MT1X, NOSIP, CAV2, PLK2, ADGRG2, UPF3A, DKK3, MT1F, CP, COL18A1, H2AC6,
LDLR, MT1E, RABEP2, H2BC8, PODXL, PHLDA1, RNF11, PTX3, PPA1, MT1HL1, NTS, ACTC1, HBD, H3C10, TNFRSF12A, S100A12, PPIC, COCH, DKK1, S100A8, H2BC21, TPM1, ZMYND8, AUTS2, PLA2G2A,
H1-2, NACC2, F13A1, EGR1, INHBB, SERPINE2, CFTR, H2BC4, PCDH9, MT1G

Decreased expression (118):
- GINS1 (GINS complex subunit 1)
- UCP2 (uncoupling protein 2)
- CCDC86 (coiled-coil domain containing 86)
- CDK2 (cyclin dependent kinase 2)
- MUC16 (mucin 16, cell surface associated)
- BHLHE41 (basic helix-loop-helix family member e41)
- HADH (hydroxyacyl-CoA dehydrogenase)
- SLC26A3 (solute carrier family 26 member 3)
- MMP12 (matrix metallopeptidase 12)
- CLDN3 (claudin 3)
- DPT (dermatopontin)
- IFIT1 (interferon induced protein with tetratricopeptide repeats 1)
- NCAPD3 (non-SMC condensin II complex subunit D3)
- MYH10 (myosin heavy chain 10)
- HES1 (hes family bHLH transcription factor 1)
- KRT15 (keratin 15)
- TXNDC9 (thioredoxin domain containing 9)
- S100A14 (S100 calcium binding protein A14)
- AQP1 (aquaporin 1 (Colton blood group))
- HSPA1A (heat shock protein family A (Hsp70) member 1A)
- RAD51AP1 (RAD51 associated protein 1)
- MYBPC1 (myosin binding protein C1)
- TUSC3 (tumor suppressor candidate 3)
- IFI27 (interferon alpha inducible protein 27)
- ALOX15B (arachidonate 15-lipoxygenase type B)
- BEX4 (brain expressed X-linked 4)
- MFAP5 (microfibril associated protein 5)
- UBE2A (ubiquitin conjugating enzyme E2 A)
- SMAD1 (SMAD family member 1)
- PACSIN3 (protein kinase C and casein kinase substrate in neurons 3)
- LOC100505650
- NLRP2 (NLR family pyrin domain containing 2)
- TSPAN13 (tetraspanin 13)
- MAP2K6 (mitogen-activated protein kinase kinase 6)
- COPS7A (COP9 signalosome subunit 7A)
- MCM6 (minichromosome maintenance complex component 6)
- RNF38 (ring finger protein 38)
- TNFSF10 (TNF superfamily member 10)
- RNASE4 (ribonuclease A family member 4)
- HPGD (15-hydroxyprostaglandin dehydrogenase)
- APOC1 (apolipoprotein C1)
- IL1R1 (interleukin 1 receptor type 1)
- SLC75A1 (solute carrier family 75 member 1)
- ATAD2 (ATPase family AAA domain containing 2)
- MX1 (MX dynamin like GTPase 1)
- OAS1 (2'-5'-oligoadenylate synthetase 1)
- CDCA4 (cell division cycle associated 4)
- CHEK2 (checkpoint kinase 2)
- UBE2C (ubiquitin conjugating enzyme E2 C)
- CTSK (cathepsin K)
- AHR (aryl hydrocarbon receptor)
- CCNF (cyclin F)
- DEPP1 (DEPP autophagy regulator 1)
- GPNMB (glycoprotein nmb)
- SSPN (sarcospan)
- STXBP2 (syntaxin binding protein 2)
- TMEM243 (transmembrane protein 243)
- DNAJB1 (DnaJ heat shock protein family (Hsp40) member B1)
- MELK (maternal embryonic leucine zipper kinase)
- NFIB (nuclear factor I B)
- NET1 (neuroepithelial cell transforming 1)
- GLS (glutaminase)
- FMO5 (flavin containing dimethylaniline monoxygenase 5)
- CCNE2 (cyclin E2)
- CDK1 (cyclin dependent kinase 1)
- B4GALT5 (beta-1,4-galactosyltransferase 5)
- TMED10 (transmembrane p24 trafficking protein 10)
- FANCI (FA complementation group I)
- QPCT (glutaminyl-peptide cyclotransferase)
- AKR1C3 (aldo-keto reductase family 1 member C3)
- TPD52L1 (TPD52 like 1)
- RRM2 (ribonucleotide reductase regulatory subunit M2)
- MAFB (MAF bZIP transcription factor B)
- PCLAF (PCNA clamp associated factor)
- FOXG1 (forkhead box G1)
- ISG15 (ISG15 ubiquitin like modifier)
- CD24 (CD24 molecule)
- LXN (latexin)
- TOP2A (DNA topoisomerase II alpha)
- NUSAP1 (nucleolar and spindle associated protein 1)
- IFITM1 (interferon induced transmembrane protein 1)
- DTL (denticleless E3 ubiquitin protein ligase adapter)
- GATA3 (GATA binding protein 3)
- ELAVL4 (ELAV like RNA binding protein 4)
- RSAD2 (radical S-adenosyl methionine domain containing 2)
- PLEKHA5 (pleckstrin homology domain containing A5)
- UBR7 (ubiquitin protein ligase E3 component n-recognin 7)
- ESR1 (estrogen receptor 1)
- NR2F2 (nuclear receptor subfamily 2 group F member 2)
- MTHFD2 (methylenetetrahydrofolate dehydrogenase (NADP+ dependent) 2, methenyltetrahydrofolate cyclohydrolase)
- SCGB2A1 (secretoglobin family 2A member 1)
- EFR3A (EFR3 homolog A)
- DEPTOR (DEP domain containing MTOR interacting protein)
- TFPI2 (tissue factor pathway inhibitor 2)
- EIF2AK2 (eukaryotic translation initiation factor 2 alpha kinase 2)
- EAPP (E2F associated phosphoprotein)
- PDGFRL (platelet derived growth factor receptor like)
- CRTAP (cartilage associated protein)
- NR1H2 (nuclear receptor subfamily 1 group H member 2)
- NKX2-1 (NK2 homeobox 1)
- SULF1 (sulfatase 1)
- PTPRO (protein tyrosine phosphatase receptor type O)
- BET1 (Bet1 golgi vesicular membrane trafficking protein)
- TFF1 (trefoil factor 1)
- GNPDA1 (glucosamine-6-phosphate deaminase 1)
- ARMCX3 (armadillo repeat containing X-linked 3)
- IGF1R (insulin like growth factor 1 receptor)
- STAT1 (signal transducer and activator of transcription 1)
- TOPBP1 (DNA topoisomerase II binding protein 1)
- TFF3 (trefoil factor 3)
- MXRA5 (matrix remodeling associated 5)
- ZWINT (ZW10 interacting kinetochore protein)
- MBP (myelin basic protein)
- DSP (desmoplakin)
- IFI44L (interferon induced protein 44 like)
- FIS1 (fission, mitochondrial 1)
- PDCD4 (programmed cell death 4)
- CXCL14 (C-X-C motif chemokine ligand 14)
